# CRCGN013_HEPG2_24H:J06

Organism: Homo sapiens
Source: Harmonizome dataset Carcinogenome Chemical Perturbation Carcinogenicity Signatures
Set type: small molecule perturbation
Association: gene-small molecule perturbation associations by differential expression of gene following small molecule perturbation
Measurement: gene expression by L1000 assay

3,3'-dimethoxybenzidine.2hcl 1.26 um perturbation at 24 h in HEPG2 (Carcinogenome)

Increased expression (37):
CHN1, EPHB2, LCN2, RPL39L, ADRB2, SNAP25, NR1H2, FZD7, ADAM10, PLSCR1, MLLT11, KCNK1, PHKA1, GARRE1, CEP57, CBR3, EPHA3, TGFB3, PLS1, VGLL4, JADE2, IFITM1, DIPK1A, PMM2, STK10,
NPDC1, NDUFA8, CHODL, TREM1, STAT3, DHDDS, CASP1, ANO10, SLC22A3, DCN, LINC02762, HLA-DRA

Decreased expression (22):
OXA1L, MAP4K4, GNAS, HERPUD1, FASTKD5, IARS2, DERA, CAB39, LDHD, MVP, SPAG4, NRIP1, TAF15, RGS2, EPS8, SLC7A5, HSD17B11, GSTA1, MST1R, SH2D4A, RAB5C, PER1
